# CPC013 NPC 24H-BRD-K11663430-10.0

Organism: Homo sapiens
Source: Enrichr library LINCS L1000 Chem Pert
Set type: genes differentially expressed after treatment with a drug or compound
Resource: https://clue.io/

Up-regulated or higher (52):
BNC2 NQO2 HNRNPH2 BAIAP3 ZNF83 STK10 PCCB CRB1 TGFB2 CRAT MSX1 IPPK TANK XK NFIL3 CRADD AAK1 BTF3P11 ST6GALNAC2 ECEL1 ESR1 GNAI2 BHMT2 INF2 ADAM17
ATP6V0E1 ATP6V1E1 LOX POGLUT2 NPY ZNF821 ING1 CYP3A43 DPH2 TDRD3 IRX4 CLEC16A L1CAM AAGAB POLG2 ZKSCAN5 AREG HLA-DOA ACO2 APOA1 NPAS1 PMS2P5 AGRN RECK DNAH3
BAZ2A CDK10

Down-regulated or lower (29):
- ADGRE5 (adhesion G protein-coupled receptor E5)
- AKT1 (AKT serine/threonine kinase 1)
- APRT (adenine phosphoribosyltransferase)
- ARHGAP25 (Rho GTPase activating protein 25)
- BCLAF1 (BCL2 associated transcription factor 1)
- CAPRIN1 (cell cycle associated protein 1)
- CDKN2D (cyclin dependent kinase inhibitor 2D)
- CYP4F11 (cytochrome P450 family 4 subfamily F member 11)
- DOCK6 (dedicator of cytokinesis 6)
- EAF2 (ELL associated factor 2)
- ELAVL1 (ELAV like RNA binding protein 1)
- ERBB2 (erb-b2 receptor tyrosine kinase 2)
- GZMH (granzyme H)
- IGF2R (insulin like growth factor 2 receptor)
- IMPDH1 (inosine monophosphate dehydrogenase 1)
- JPT2 (Jupiter microtubule associated homolog 2)
- KXD1 (KxDL motif containing 1)
- LRRC15 (leucine rich repeat containing 15)
- MPP3 (MAGUK p55 scaffold protein 3)
- NAV2 (neuron navigator 2)
- NPR2 (natriuretic peptide receptor 2)
- NUP188 (nucleoporin 188)
- PAFAH1B3 (platelet activating factor acetylhydrolase 1b catalytic subunit 3)
- PIN1 (peptidylprolyl cis/trans isomerase, NIMA-interacting 1)
- PPWD1 (peptidylprolyl isomerase domain and WD repeat containing 1)
- RFC2 (replication factor C subunit 2)
- TGFBR2 (transforming growth factor beta receptor 2)
- TSPAN4 (tetraspanin 4)
- UTP14A (UTP14A small subunit processome component)
